Gene list: ESRRB
Species: Homo sapiens
Database: Harmonizome dataset LINCS L1000 CMAP CRISPR Knockout Consensus Signatures
Description: estrogen-related receptor beta. This gene encodes a protein with similarity to the estrogen receptor. Its function is unknown; however, a similar protein in mouse plays an essential role in placental development. [provided by RefSeq, Jul 2008] (NCBI Entrez Gene Database, 2103)
Link: https://ncbi.nlm.nih.gov/gene/2103
Set type: gene perturbation
Association: gene-gene associations by differential expression of gene A following perturbation of gene B
Measurement: gene expression by L1000 assay

Increased expression (250):
LDB2 RASGRP1 PROM1 CLDN10 AKAP12 GSTP1 SMC1A ADAMTS1 SLC1A1 SERPINA1 VDAC1 RGS4 SERPINB6 NEBL ADIRF EMX2 PAPSS2 ASRGL1 MGLL GALNT14 TBX2 DEPP1 RPA2 ALDH1A3 SLC39A8
IL17RB IGFBP2 ENPP2 TGM2 SLC6A14 PODXL MXRA7 LYZ EPCAM VWF TFPI AK4 SLC6A8 RGS5 LMO2 CDK14 EDN1 CXCL12 CAMK2N1 COG7 ANOS1 IDO1 MMP10 MECOM KLK11
ANXA3 SERPINB9 ABLIM1 HMGA1 RHOB MAL TSPAN12 NPY IFITM3 NR2F2 TMSB15A HEATR1 NCALD OGDHL TRIB2 ADM AOX1 SPOCK1 LAMP3 BGN PLIN2 ETNPPL TFF1 CYB561 FCN3
IFITM1 TSPAN1 LPCAT1 KDELR3 HMGCS1 SMURF2 CLU CNDP2 FXYD2 MYH10 RNASET2 G3BP1 CX3CL1 RPS6KA1 C7 PRSS21 MT1E AOC1 TIMP1 GJA1 ARHGEF10 MAOB MTHFD1 EIF5A NRGN
TAPBP CTNNAL1 RARRES2 PLLP AQP3 ICAM2 EIF2S3 ACKR3 CRK CDH6 MME KMO THBS1 TCIM H2AC25 CPS1 C1orf115 SEL1L3 VCAM1 SFTPC RFTN1 CEACAM5 CTSC ARMCX2 IVNS1ABP
SLC44A4 PITPNC1 MNAT1 ZFP36L2 C1orf54 TMEM176B PTGER4 DNAJB1 PRPS1 PPP1R3C RNF167 SHROOM2 H1-10 KBTBD11 CP FBLN5 DRAM1 ASH2L RAI14 EFEMP1 CXCL6 PDE2A HSP90B2P PSAP PRF1
HPRT1 SULT1C2 RSL1D1 PITX1 FOLR1 JPT1 SLC17A3 DEFB1 PALLD CYBA CSRP2 IFI27 FKBP1B BCL11A BHMT RGCC MT1G GPI PLEK KRT7 AMACR IRF6 PUDP MTARC2 EZR
VNN1 CD93 BAMBI PLK1 LANCL1 MRPS2 GMDS IDH2 DKK3 LTF IGFBP5 DPYS TNNT1 AHCY LAMA3 P2RX5 SLC25A1 PIK3IP1 CA2 FBP1 BMP7 TDP1 NPAS2 ALDH7A1 C14orf132
MID1 MSLN ARPP21 HYAL1 APOL1 RNPS1 H2BC5 HOPX TBC1D2B CRYM PPDPF CXCL1 C5AR1 PRKACB CST1 CCDC85B ZYX SUV39H1 ALDOB MT1M SFTPD SERPINB1 H2AC6 HP FAM107A
CFI OFD1 C4BPA H2AC8 GZMK PLEKHA5 M6PR CNN2 SELL SORBS3 DMBT1 SLPI MAPKAPK2 MAN1C1 IL7R GPRC5B GAL ARHGAP29 BDH2 ALDH1L1 CLIC2 PALM GCAT ADI1 DAB2

Decreased expression (249):
COL11A1, EIF1AY, WT1, HPGD, FCGBP, KRT81, APOD, KDM5D, SOX11, POSTN, DDX3Y, ANKRD10, NR4A2, MATN2, AKR1B10, ITM2A, LRRC15, DSC1, IKBKE, SEMA3C, DHRS2, DEGS1, COL15A1, ITPR1, FGFR1,
SCARB2, TMEM106B, DSP, SCG5, SFRP4, LRP12, COL1A2, STK10, HACD1, PTP4A3, CKAP4, CTSK, COL4A5, S100B, PDGFRL, PCP4, PAQR3, MFAP5, CHAC1, S100A7, ABCD3, MCUR1, CREB3L2, SPTSSA, SLC75A1,
GCG, SYNM, MAPK6, MICAL2, CNIH4, TPSAB1, AQP8, NEDD4, SOS2, MAP1B, MOB4, KRT14, WSB1, AGPAT5, DMAC2L, EREG, AKR1C2, SLC7A5, ANXA9, LORICRIN, NID2, ADGRG2, KCTD9, NCOA2, DCLK1,
TMEM45A, SRC, PANK3, COMP, MXRA5, USP9Y, AKR1C1, FZD6, MBNL2, PGAP1, CCL20, TIMP3, CSNK1A1, FZD7, ZBTB20, UBL3, SKIC3, TMEM255A, HDC, BTBD3, CHGB, DDR2, SUN1, CCL14, CPA3,
STK26, ARID4B, SCD5, LMNA, CALML5, CD320, PHTF2, COL3A1, INAVA, HHEX, OAS1, SVIL, FDX1, ATP7A, IGSF1, KRT1, SNX13, LCE2B, CRABP2, SPINK1, ST18, SCAMP1, SYNE3, UGT8, SCRG1,
MAPKBP1, REEP5, TVP23B, ZFPM2, MEX3C, ZNF148, PFDN4, MARCHF6, CREB1, TENT4A, CTSZ, DCTN6, TMED7, MFSD6, AFP, ELOVL4, PKP2, BTG3, KRCC1, PEG10, DUSP2, CDK2AP1, SOCS5, MELK, DNAJB14,
GPX2, KLK5, STX4, TMX4, CHP2, COL6A2, TMEM87A, NIT1, STAM, ARHGEF12, GFPT1, ME1, ATP11B, CDK8, PBX3, AREG, SLC38A1, PIN1, PCSK5, DES, PRNP, ALDH3B2, PPM1B, ZBTB16, RCHY1,
LEPROTL1, TENT5A, FHIP2B, ARPP19, CALCA, KRT2, BCHE, UGT2B17, NBPF10, DSC2, TYMS, PIGG, PON3, RAP2A, IGFBP6, CPB1, PTN, DYNC1LI2, NCAM1, SEPTIN10, PCGF3, CLEC2B, RUFY3, ATP5MG, LGALS3BP,
GGCT, PTGER3, LDB3, SORBS1, SLC30A1, TWSG1, LAPTM4B, RAP1A, ABCC3, MEF2C, SLC25A46, STRN3, LTN1, KIF5B, PSPH, SGCD, GGH, NKX2-2, MFAP3L, HIPK3, RBM7, PTS, MANEA, REC8, TNFSF4,
MCTP2, GLS, APOB, MSANTD2, NDUFB6, TMEM50B, COX17, IFNGR1, ACYP2, CISD1, CCDC6, DCTN3, PCSK2, SLC26A3, MED17, NUSAP1, F13A1, UGDH, IGHMBP2, SSPN, ENPP1, MIR22HG, SRPX, VPS16
